RPL29
Homo sapiens, Harmonizome dataset CM4AI KOLF21J CRISPRi Gene Perturbation Atlas

ribosomal protein L29. Ribosomes, the organelles that catalyze protein synthesis, consist of a small 40S subunit and a large 60S subunit. Together these subunits are composed of 4 RNA species and approximately 80 structurally distinct proteins. This gene encodes a cytoplasmic ribosomal protein that is a component of the 60S subunit. The protein belongs to the L29E family of ribosomal proteins. The protein is also a peripheral membrane protein expressed on the cell surface that directly binds heparin. Although this gene was previously reported to map to 3q29-qter, it is believed that it is located at 3p21.3-p21.2. As is typical for genes encoding ribosomal proteins, there are multiple processed pseudogenes of this gene dispersed through the genome. [provided by RefSeq, Jul 2008] (NCBI Entrez Gene Database, 6159)

Set type: gene perturbation
Association: gene-gene perturbation associations by differential expression of gene A following perturbation of gene B
Measurement: gene expression by RNA-seq

Increased expression (267):
ACOT1, EPPIN, SOX17, GRXCR2, SIRPB2, LRRC14B, C8orf48, GJB5, MUC5B, OR2J3, HSD3B2, TXNDC2, TMEM176B, SCN2B, LIPJ, USH1G, SLC22A16, CFHR4, XPNPEP2, ABCC9, ZACN, TNFRSF13B, PARP3, SLC6A2, RSPO3,
ALPK2, TAS2R19, TMC3, SPACA5, MPP4, ADCYAP1, GRIFIN, NDUFB5, RNASE6, FAM81B, ANKRD30B, ATOH7, ATOH8, OXT, KCNRG, ARSF, SFTPB, NOTUM, OR1L8, TMEM40, PSCA, LGI1, S100A1, SPINK14, MAGEC3,
FOXD1, SPMIP11, VSIR, SPATS1, ZNF726, FKBP6, PNLIPRP1, FMOD, SMLR1, SLC2A9, TMPRSS7, IFIT1B, ANGPTL8, TMEM275, PLAAT4, TEX53, SPEGNB, C1orf232, LOC124903233, H3C14, GLYATL1B, AKR1C8, CCDC190, RTL9, TBXT,
IMPG2, FAM228A, CD79A, OR7C1, CHRD, TRIM60, MAGEB1, TLE6, MAP1LC3C, PTPRH, PRB2, OAS3, PTP4A1, NR1I3, DMBX1, HTR3B, NPIPB8, PLEK2, PGA3, SASH3, UTS2, KCNT1, SLC9A4, SH3TC2, SCIMP,
PCDHA3, TAS2R46, GPR12, ENDOU, ENTPD8, WNT7B, GP1BB, DUSP28, PLA2G4D, ISL2, SERPIND1, KLK15, PDCD1, KLK11, CATIP, MDGA1, LY96, CFH, EBF2, IL17REL, S100A14, BTNL9, AQP7, DYDC1, GCOM1,
MAMLD1, C2orf66, SLC7A9, TMEM202, NPFFR1, GLYATL3, C11orf16, PAGE4, MAB21L3, ZNF541, AGR2, AGAP2, MAGED4B, FAIM2, GPR149, DUOXA1, NDUFAF3, KCNA1, CASQ2, ASAH2, LRRN4, CNGB1, TEX29, OR52N4, ADAM29,
SPINK6, HLA-DQB2, APOL1, CD80, TSPAN19, ALOX15B, STMND1, CTSF, PRTN3, NUTM2B, NOBOX, POU3F2, VTCN1, CD24, GCM2, C1orf105, KCNJ16, DCT, ZNF530, CCDC159, SOWAHD, CCDC178, GRK7, SP140L, FOXJ1,
MTLN, CCDC181, C1orf53, STXBP5, PMPCB, UQCRB, BZW1, IL11RA, ISG20L2, ZNF784, PARK7, TOR2A, IFITM1, VMA12, CYBA, PLEKHM2, HCST, EVL, HNRNPA3, CALM2, ERCC3, BGN, EIF4A1, SPATC1L, ID3,
SMIM12, RYK, DNMT3A, SQSTM1, SHPK, RPL18, PFDN6, HECA, PADI4, UBE2A, TIPARP, PPFIA1, LRRN3, TALDO1, FZR1, GNG5, CDC26, ZNF687, C2CD3, PNO1, WDR89, TIMM17A, PROKR2, MAP10, ZNF700,
DCTN2, MRTO4, COPB1, CCM2L, EEF1E1, H4C1, ATP5F1D, ABHD16A, ZMAT3, ATP2A3, NSUN6, LGALS1, TMED6, GJD3, PSMA2, NBPF11, MPP1, NFYB, TACO1, UBTF, RPS16, RBFOX3, SRP19, GSKIP, EHD2,
TGFBR2, MSH2, CRISPLD1, BOLA2B, INPP5A, MESD, EIF4E2, GLMP, ARHGEF7, TM6SF2, PTRH1, RPS15, GADD45GIP1, KDM5C, TPMT, AMD1, TEX9

Decreased expression (123):
TMPRSS11D DUSP1 HPGD BCO2 CDK11A STX11 KSR2 RPL29 DDX55 UBE2J1 SPINK2 STAB2 TXNRD3 ASPSCR1 NLRC5 TP53INP2 DUSP9 ASMT CHAD C6orf118 PGLYRP1 TSKS WFDC13 GNRHR C11orf86
TMIGD3 CBX8 NOD2 CTSO HTR6 GJB3 NOTO ARMCX6 SLC46A3 CC2D2B SAXO5 GCKR STAB1 ECE2 RPL3L NHLRC1 ZMYND15 SFTA2 GSE1 AK6 PGBD2 PCDHA9 OR56A1 NTN4 ARL6
H3C1 OPLAH TCEANC TUB BPNT1 NBPF10 NUP98 PLPP3 ZC3H8 VANGL2 LAMP2 CUTC ZNF516 MYOT TBCK C19orf47 ADH4 GBA1 TMEM196 PRKCA HTR1D PML ATP11A ADCK5 CWC22
PSMB1 KLF10 TRRAP MKRN2 MTAP PDE8B MAVS FDX1 OSBPL5 PHAF1 ZNF189 VASH2 VTA1 AK3 IL15RA STRN3 PITPNM3 ERC2 B3GALNT2 CAPN15 PDCD11 RNF4 NHEJ1 ADRA1A SLC2A8
LRFN5 LIMD1 LGALS9 IMPA2 LRRC20 PRCP ANKRD13A NOL6 TMEM116 SERGEF PPP1R1A KCNMB3 EIF4B TMED1 SMO CDC25C CENPB RP2 SOCS5 ANKS1B HIP1 ISCA1 KDF1
